Organism: Homo sapiens
Source: Harmonizome dataset NIBR DRUG-seq U2OS MoA Box Gene Expression Profiles
Set type: drug perturbation
Association: gene-drug perturbation associations by differential expression of gene following drug perturbation
Measurement: gene expression by RNA-seq

Increased expression (1):
- CT83 (cancer/testis antigen 83)

Gene list: AC-47-ZI16_0.1uM
Dose=0.1uM, Beta-Aminopropionitrile, LOX inhibitor targeting LOX, LOXL2 (Novartis, 1647)
Link: https://pubchem.ncbi.nlm.nih.gov/compound/1647
